Experiment: TCF7 KO MOUSE GSE20754 CREEDSID GENE 3010 DOWN
Species: Mus musculus (genes given as human orthologs)
Database: ChEA3 benchmark signatures
Content: genes that go down after a single transcription factor is knocked out, knocked down or overexpressed (GEO study)

Genes (319):
ATP5F1E PARP8 MBD2 CD28 CD27 MAT2A DARS1 EIF3M PHPT1 EEF1A1 TCF7 SELL PSMA1 TNFSF8 TAB2 XCL1 BOLA2 ATP5MC2 NACA PELI1 EMB AIM2 RPLP2 NDUFA10 SNORD14E
RPS27A OGT FIS1 SNORA33 GIMAP6 PRPF40A GTF2I RPL24 LLPH NOP58 RPL38 DTD1 CDK19 RPLP1 RPS28 SLC38A2 SNORD47 GTF2B DNAJB1 RPL19 TBCA NDUFB6 SNORA23 RPL28 SRRM2
EIF4B SMC4 RPS19 RABGGTB TBC1D8 CXCR3 WDR43 RPS15 GPR183 EIF3F RPS13 PPP2R2A SLAMF6 GAS5 CYB5R4 SNRPE OST4 TAF10 RPL7A HSPA8 GNL3 EEF2 DGKA CD69 GSPT1
SESN3 RPL26 PA2G4 DNTTIP2 RPL9 RPS14 USE1 H4C12 RPL21 RPL39 PNRC2 SRPK1 JUN YY1 MRPL39 KLF6 XIST SSH2 NDUFAF2 RNF167 UTP3 HSD17B10 RPS8 PFDN5 RPS15A
ATP5IF1 NOP53 SPCS2 NUDC CHD4 RPS5 PAIP2 SNORA3A SNORA24 RPL13A MALSU1 H4C1 RPL30 RPL35 RPL35A DOCK8 UTRN LEPROTL1 RPS20 SYNGR1 RSRC2 H4C4 GSTP1 RNF4 TSR1
HSP90AA1 RUNX3 ADSS2 DENND4C RIC8B MDN1 RPL23 RPS29 RPL36 MYC FAU NPM1 DPP4 RPS23 HUWE1 RAD50 RANBP9 RTCB RPL11 KDM6A UBA52 RPLP0 IFI27 C1QBP SNORD22
CYRIB SNRPD3 PRRC2C RPS7 RPS26 RARS1 RPS6 CCT5 PSMA7 SNRPD2 NME2 UQCRH IGBP1 RPL23A RPS18 NLK H4C3 FBL SNORA61 TAF1D RPL22L1 POLR2H IMPACT RPS21 PIN4
SEC11A ATP11B EEF1G RPL17 RPL3 EOMES HSPE1 PSME1 MGST2 SNORD49B EIF4A1 RPL5 IK EMG1 HSPD1 PIGQ MAP3K7 CBLB TOP2B SEC22B DNAJC7 SNORD14D HNRNPA1 RPL7 HSPA9
GPBP1 RPL8 PRPF39 CETN3 RACK1 SMG1 PARK7 RPS4X RBM3 TRA2B STK38 WDR83OS ARHGAP15 PSMB1 YEATS4 MIX23 NME1 RPL36A CD3D RPL13 NOP56 CCT2 SNORA31 MIF FCF1
TRIM44 BCAP29 RPS10 DCAF12 CTSS RPL37 SEM1 P2RY10 PSMB9 SNORD57 SERP1 IMPDH2 STAT1 FOSB PPP2R5A PTP4A1 EIF3E ETFA CCNL1 RPL41 COX7A2L METAP1 LTB TRMT112 RPS2
MRPS33 CASP1 RPL27A ZNHIT6 GBP4 IL7R SLC3A2 RPL4 DNAJC3 IFIT3 LSM3 RPSA LARP1 RPS12 SRSF6 NR2C2 IRF2 KMT2A RPL18A ROCK2 RPS9 RAPGEF6 RPS11 ARPC3 RPL27
MRPL23 COX17 HMGN2 SIDT1 RPL15 RPS17 RPL6 DNAJB9 EIF3K HSPA1B WWP1 CAMTA1 PPP1R14B SNORD104 RPL10A DIPK1A CMAHP NSA2 FAM111A PPP1R11 SNORA44 SNHG5 RPL31 RPS3 RPS24
RPL12 NSG2 TOMM7 TOB1 SNORA75 RPL10 POLR2G LSM7 CNOT6L RPL29 DDX3X SMC6 DKC1 CLEC2D EIF3H ATP6V0E1 CCDC38 RPL18 EEF1B2
